Gene set: CPC006 SKMEL28 6H-bay 11-7821-10.0
Species: Homo sapiens
Database: Enrichr library LINCS L1000 Chem Pert
Set type: genes differentially expressed after treatment with a drug or compound
Resource: https://clue.io/

Up-regulated or higher (127):
ASB4, NPBWR2, AFF1, IGHM, CD40, TAX1BP1, PMP22, CCND2, PLXNB2, ST3GAL6, OGT, H2BC8, COCH, MEIS3P1, ITPR1, IL1RN, ZSWIM1, XK, MPP3, ANK2, SYTL2, MT1G, ZNF783, MTCL1, JMJD7,
ADSL, QTGAL, LDLRAP1, CFAP68, ETS1, HADHA, ZSCAN5A, NPM1, ZWINT, ABR, PWP1, RPA2, HAVCR1, RAD50, ITM2B, GJB3, ZXDC, TADA3, CRBN, ZXDB, PGGT1B, SULT1E1, NOX4, IL17RC, GINS3,
TAF1A, TCF3, EPS8, P2RY2, TEAD3, PRKCI, TALDO1, NR3C1, TANC2, HUS1, MTMR7, KLHL26, ANK1, ZNHIT3, PPP6R1, TBC1D1, AVEN, MARK1, KAZALD1, ARHGAP19, ZNF79, DTNA, COX7C, PRAMEF11, ZNHIT2,
RARB, ITCH, PRDM4, NCR3, UBR7, ZNHIT6, CMAS, ENDOU, IFNW1, ITPK1, MMP11, NR4A3, CTNNAL1, PNLIPRP2, CROCCP3, SYNRG, NBR1, IL16, CALU, IL27RA, ZWILCH, POU4F3, PNP, KCND3, DTX2,
ETF1, KLHL20, ITGB3, KCNJ16, TOX4, ID4, TCEAL4, MAP2K2, TM9SF1, LHCGR, UGT8, ZNF787, MTMR2, CCKAR, COPZ1, NPTN, PRR14, TRPM3, ALOX5AP, NTRK2, TANK, NR4A2, NR2F6, PYY, PTMA,
ARSD, HUNK

Down-regulated or lower (93):
SMC1A, ATF7IP, CLDN7, TFDP1, ESR1, ABCF3, AIMP2, HOOK1, AICDA, SMIM8, DAP, GBE1, ARHGAP15, CIB2, ATXN7L1, RAB21, REX1BD, DKC1, DYNLL1, CASP2, HADHB, PLPP1, DCT, ADO, BLNK,
ARFRP1, FERMT2, PGM1, CAMSAP1, BABAM2, BBIP1, DYRK1B, RFC5, ADGRB3, SUV39H1, FOXA2, COMT, DSG2, ASPH, BUB1, DLGAP1, SCP2, C2CD2L, OXA1L, CCDC121, AKR7A2, KLHDC2, KAT6A, GRIN1, CSGALNACT2,
CYBB, KANSL1L, ARRB2, COG4, CANX, ANG, OXCT1, FGF20, GAPDH, CIAO1, RHOV, GPR18, INPP1, ITFG1, AKT3, VEGFD, RXYLT1, SATB1, CEP83, DENND3, FGFR2, PLEKHM1, DHRS12, CD69, CASP1,
CYP2A7, HMG20B, CCT8, DEXI, ASAP3, IDE, DEPDC5, EFNB2, FBXL6, CYP20A1, BTC, DNAH3, HCN2, CHPT1, GSDME, CD6, TMCO1, CDK5RAP3
